Organism: Homo sapiens
Source: Enrichr library LINCS L1000 Chem Pert
Set type: genes differentially expressed after treatment with a drug or compound
Resource: https://clue.io/

Up-regulated or higher (42):
RBCK1, IL15, NR0B2, PPFIBP2, DDX28, SMNDC1, DGCR11, PPIA, P2RY14, C11orf71, P2RY2, CLN8, ITGB3BP, PRCP, CACNG5, HUNK, HSPH1, CYP51A1, CSF2RA, PPCDC, CPOX, IDH3A, KRT31, CACNG4, TCERG1,
PAGR1, EPOR, DCAF11, NR0B1, CDC14A, RBFOX1, MELK, IFNGR1, KIR3DL1, HOMER2, RRAGA, HUS1, ACAA2, TIMM9, CCKBR, CAV1, KIF5C

Down-regulated or lower (47):
TMEM97 EBP CD81 AKR1C1 ZSCAN16 ADGRB3 MISP ZNF84 FPGS ZNHIT3 AEN AMACR EP300 ZSCAN12 ZNF787 TMEM258 IGFBP6 CASKIN2 BCAP29 HDAC6 ZNF79 ZNRF4 MAMLD1 EHD1 POLR1HASP
CARMIL1 CLN3 ZNF839 AMDHD2 ZP2 METTL4 ANKRD12 ADH5 FAM149B1 ANKRA2 GYS1 CA4 BCL10 TP53BP2 AHCYL2 ZNHIT2 ZNF783 ZYX DNAJB1 CEP97 ZNHIT6 GYG2

Set: CPC015 A375 6H-albendazole-10.0
